# TAL1 KO MOUSE GSE46970 CREEDSID GENE 1447 UP

Organism: Mus musculus (genes given as human orthologs)
Source: ChEA3 benchmark signatures
Content: genes that go up after a single transcription factor is knocked out, knocked down or overexpressed (GEO study)

Genes (306):
ACKR5, ACTG1, ACTN4, ADAM9, ADGRF5, ADGRL2, AKAP12, AKR1A1, AMOTL1, ANXA5, APLNR, APP, ARHGAP29, ASAH1, ASB4, ATF5, ATP5F1B, ATP5F1E, ATP5MK, ATP6V0D1, B2M, BANF1, BASP1, BMP2, BST2,
BTG1, CALR, CANX, CCND1, CD47, CD81, CDC42EP2, CDH11, CDH5, CEMIP2, CFAP20, CFDP1, CFL1, CHCHD10, CIAO2B, CKB, CLEC1B, CLPTM1L, CMTM3, CNEP1R1, COL4A1, COL4A2, COPE, COTL1, COX4I1,
COX6A1, COX7A2, COX8A, COXFA4, CRELD2, CRIP2, CRIPTO, CSTB, CTSD, CYB5A, CYCS, DAD1, DCTD, DCTN6, DDIT4, DEGS1, DLC1, DNAJB11, DNAJB9, DNAJC3, DUSP1, DUSP6, EDNRB, EEF2, EEIG2,
EID1, EIF1, EIF4A2, ELOVL5, EMB, EMCN, ENG, EOMES, EPAS1, ERO1A, EVA1B, FABP5, FAU, FKBP2, FKBP9, FLT4, FNDC3B, GABARAP, GAP43, GAS5, GDI2, GIMAP6, GJA1, GNB2, GNG11,
GOLGA7, GSTK1, GSTP1, HEBP1, HERPUD1, HIGD2A, HMCN1, HMGCS1, HNRNPH2, HOPX, HSBP1, HSP90B1, HSPA5, HSPA8, HSPD1, ICAM2, ICE1, ID2, ID3, IFITM1, IFITM3, IGF2R, IGFBP2, IGFBP4, IGFBP5,
IMP3, IPO11, ISYNA1, ITGA6, ITGA8, ITM2B, ITM2C, KDELR2, KDR, LAMB1, LAMP1, LAMP2, LAPTM4A, LAPTM4B, LCP1, LEFTY2, LGALS1, LHFPL6, LHX1, LMO2, LRRC58, LSM4, LYVE1, MACROH2A1, MAGED2,
MAGT1, MALAT1, MANF, MARCKS, MARCKSL1, MBNL3, MCAM, MCFD2, MDH1, MEIS2, MESP1, MGAT4B, MIXL1, MMP15, MMRN2, MORF4L2, MPZL1, MRC1, MRPS33, MRPS6, NACA, NAF1, NDUFB11, NDUFB6, NDUFS5,
NDUFS8, NDUFV1, NID1, NID2, NOP10, NR2F2, NRP2, NSFL1C, NUCB1, ODC1, OIT3, OSBP, OSTC, OTX2, P4HB, PALD1, PCDH8, PCOLCE, PDCD5, PDE2A, PDIA3, PDIA4, PDIA5, PDIA6, PDK1,
PEG3, PHLDB2, PKM, PLA2G7, PLAGL1, PLPP1, PLPP3, PLVAP, PLXND1, POLR2G, POU5F1, PPIB, PPP1R14B, PRMT1, PROM1, PSMB3, PSME2, PTGDS, PTPRM, PXDN, PXN, RABGGTB, RAMP2, RAPGEF5, RARS1,
RASGRP3, RBMS1, RELL1, RNASE4, RNF145, RPL18A, RPL22L1, RPL28, RPL31, RPL36A, RPL36AL, RPL5, RPN1, RPN2, RPS15, RPS15A, RPS2, RSAD2, RTP4, SARAF, SASH1, SDF2L1, SEC11A, SEC61B, SEC61G,
SELENOK, SELENOP, SELENOS, SEMA4C, SERP1, SERPINH1, SH3BP5, SLC25A4, SLC35B1, SLC3A2, SLC7A5, SMAD1, SMYD2, SNHG12, SNHG3, SNHG4, SNHG5, SNHG6, SNHG8, SNRK, SPARC, SPCS2, SPCS3, SSR3, STAB2,
STT3A, SYVN1, TAX1BP3, TBCB, TBXT, TCF4, TEAD2, TFPI, TLL1, TM6SF1, TMBIM6, TMED2, TMED3, TMEM164, TMEM255A, TMEM256, TMEM47, TMSB10, TNFAIP1, TPM4, TRMT112, TSPAN13, UNC45B, UQCR11, UQCRH,
USP18, XBP1, XPNPEP1, ZFP36L1, ZIC2, ZIC3
